Organism: Homo sapiens
Source: Harmonizome dataset NIBR DRUG-seq U2OS MoA Box Gene Expression Profiles
Set type: drug perturbation
Association: gene-drug perturbation associations by differential expression of gene following drug perturbation
Measurement: gene expression by RNA-seq

Increased expression (16):
- URGCP-MRPS24 (URGCP-MRPS24 readthrough)
- THOC6 (THO complex subunit 6)
- PTRH1 (peptidyl-tRNA hydrolase 1 homolog)
- GSTP1 (glutathione S-transferase pi 1)
- MYL12B (myosin light chain 12B)
- RPS9 (ribosomal protein S9)
- RPS5 (ribosomal protein S5)
- FAU (FAU ubiquitin like and ribosomal protein S30 fusion)
- PSMB3 (proteasome 20S subunit beta 3)
- SSR4 (signal sequence receptor subunit 4)
- CDC20 (cell division cycle 20)
- DDTL (D-dopachrome tautomerase like)
- NDUFA11 (NADH:ubiquinone oxidoreductase subunit A11)
- FTH1 (ferritin heavy chain 1)
- TIMP1 (TIMP metallopeptidase inhibitor 1)
- NDUFB11 (NADH:ubiquinone oxidoreductase subunit B11)

Decreased expression (2):
HNRNPA2B1, MED10

Gene set: BB-48-VW67_0.01uM
Dose=0.01uM, 7-(2-cyclohexylethyl)-6-[4-(4-acetylpiperazin-1-yl)-2-fluorophenoxymethyl]-7H-pyrrolo[2,3-d]pyrimidine-2-carbonitrile, Cathepsin S Inhibitors targeting CTSS (Novartis, 25023785)
Link: https://pubchem.ncbi.nlm.nih.gov/compound/25023785
